# XBP1 (DataSet_01_203)

Organism: Homo sapiens
Source: KnockTF
Method: differential expression after knockdown or knockout of a transcription factor or cofactor; direction is not given

Most changed genes, in the source's order (500):
CRISP3, EPB41L3, VTCN1, RASGRP1, LRRC31, VCAN, ZNF680, PLAC8, XBP1, ANXA1, EDN2, HEY2, S100A14, ACTA1, TNFSF10, NCKAP5, CCN2, RAB31, TNNC1, H1-2, CRYZ, ZDHHC6, FRK, LINC01588, ELOVL4,
SLC16A9, DUSP10, LRIG3, TOP2A, FLRT3, FZD5, SUMO1, TRIM6, GBP2, ZBTB34, STX19, STEAP1, SACK1D, H4C8, LGALS3BP, MATN3, KLF3, CGA, KRT13, BIK, ANKRD22, KCNJ2, GIMAP2, LRRC15, FSIP1,
LRRK2, SPINK5, SLC16A6, HSD17B1, SACK1B, CEACAM6, EPAS1, CCN5, SGK1, ASS1, MUC1, GRAMD1C, MAML1, BCAR4, GNMT, CDNF, C6orf141, COL5A2, CYP4Z2P, S100A6, BDKRB2, DKK1, TMEM79, ZFP36, COXFA4L3,
RRM2, PTHLH, PAX9, CAPN8, PLAGL2, MPHOSPH6, ZNF669, IL18, E2F6, AKR1C3, CLIC3, KLF4, TMEM154, GSDME, VPS41, CYP4Z1, ARL4A, CCDC85A, CREB5, FGFBP3, CNOT12, STK17A, C14orf132, STK38L, DCP1B,
SGMS1, ID3, S100A4, LRP8, ZNF682, TSPYL4, FRMD6, TSPAN12, PWWP3B, NIPSNAP3A, H2BC21, EREG, NHERF1, JPH1, USP54, PAPSS2, IFRD1, TBCK, ATP6V1G2, RARRES1, ID2, NACC2, FSTL1, MCAM, PANK1,
LRRN1, MACC1, MEGF9, ACOX2, GPR87, GASK1A, CTH, CCDC92, ANGPTL4, NR4A2, TMPRSS11E, PDCD4, PRR15, MAP3K21, MSMB, PDGFC, JKAMP, TNFRSF18, TOGARAM1, ODAM, SIVA1, NR2F1, ALCAM, ZNF470, S100A16,
NCF2, ABCA12, ARHGEF26, KLF11, GPX3, SPRR1A, CRIM1, TGFBR3, CDK2AP1, MAGEA1, FOLR1, LYPD3, ZNF267, RALGPS2, ELF1, BAZ2B, FAM13B, SUCLA2, ARID3A, ZNF492, IRS1, FKBP1B, CYB5R2, NUDT19, BANK1,
CCDC110, YOD1, UBE2L6, OTOR, AQP11, ZNF253, GLIS2, TFF1, RAB15, IGSF5, C12orf75, NRARP, KLF10, SLC26A2, HSPBAP1, GALNT7, GRB14, FGD6, BCAS1, PBX1, SMURF2, SESN2, KLF5, FRAT2, TIMP1,
GLCCI1, BABAM2, ITM2A, PDP1, ZNF610, CNOT6, C2orf76, DNAAF9, H2AC8, ZNF675, SPINK13, GNGT1, AHR, AKIRIN1, LIPH, SLC2A10, NMU, RAB33B, TNNT1, SLC4A7, PYGL, FSIP2, PRAG1, FUT8, EFHD1,
KITLG, ALDH2, OSR2, DEXI, MBOAT1, ZNF254, PLAAT3, SLC25A32, MAFB, GASK1B, SOCS6, DTWD2, CYP1A1, FKBP10, UTP23, SAMD13, PHACTR2, S100A9, RTN4, OGFRL1, THRB, FRMD3, INAVA, TEAD1, TAF1A,
MATCAP2, ZNF43, KLF8, PIK3R1, FLNA, ZNF436, CYP1B1, DRAM1, PTPDC1, SESN1, ARHGAP12, PXMP2, ACTR3C, ZNF274, TNFRSF12A, DPY19L2P3, TMT1B, MIGA1, SERPINA6, SOX4, CLSTN1, ACLY, BFSP2, DUSP4, WT1,
TEX14, E2F3, NLGN1, PPP1R3C, CMYA5, PSG9, SLC19A2, PRDM4, TBCCD1, CTSF, WBP4, SETD1B, KISS1R, TP53INP2, SLC16A4, PCP4, RAP2C, MAFF, KLF6, HSD17B2, SLC1A4, TMEM250, GJA1, GGT7, PDZK1,
SELENOW, ABCG1, CBFA2T3, LRRC8D, IFITM1, S100P, SPATA2, ABCG2, HTRA1, MLEC, RNF4, RNF38, AIF1L, SNX10, KRT8, CDC6, RNF111, TSEN34, BCL9L, TGIF2, PSMA5, ZNF195, CFAP263, BTG2, MYADM,
ACAD8, MATR3, C11orf24, LAMB1, SVBP, NPTX1, NIF3L1, TRIM59, CPE, CYP4X1, CRABP2, ZNF559, LHFPL2, IER2, TGS1, ZNF140, MAN1C1, POLE2, IL12A, PSD3, CPEB2, ZNF506, SLPI, NRIP1, AKR7A3,
MIR622, HSPA5, SLC6A16, PTPN21, SRD5A3, ADNP2, LRRC49, SLC2A3, MAN1A1, CKB, PIK3C2B, FZD1, ZNF644, SPA17, RAD21, TBC1D4, NEK2, PHF5A, CFAP119, TULP4, HIP1R, ITM2C, PNMA2, SH3BGR, NEDD9,
VLDLR, PCDHGA4, FOXP1, SERTAD4, KLHL15, TLNRD1, MEX3B, RFLNB, UGT2B15, MGLL, FANCG, SPNS1, NPR3, NET1, SYTL2, KLHL24, LYN, SLC36A4, RCAN3, ADAMTS15, CHCHD6, RASA2, AKR7A2, ALDH3B2, CCNDBP1,
WDFY1, DENND5A, TOMM34, PNMA8A, CCDC125, RBKS, GJB2, DPAGT1, KRT80, COL15A1, ZBTB2, PRSS8, DCTN3, ABAT, DIPK1A, CSTA, SYT17, ATF3, PXK, RHOBTB1, SIDT2, C3orf52, SF3A3, DCBLD1, LRRN3,
H2AC6, CDKN2B, ZNF165, TMCO6, FLVCR1, DOCK10, N4BP3, TNFAIP3, CDH10, LMLN, HEG1, EPHA4, NHSL3, SLC43A3, GRAMD2B, P2RY6, WLS, P3H4, MORC3, CTTNBP2NL, OLFML3, ZHX1, ROBO2, HSPB8, NR1D2,
DPYSL2, FOXN2, DNAJC12, IGFBP5, HOXC4, CFAP126, H4C11, CDC42SE1, ZSCAN16, NR3C2, TMEM168, LAMP2, SNX30, COTL1, FANCI, AP1S2, DMKN, AGR3, QPCT, HAUS1, SUB1, MCM3, ADM, SUSD6, NCAM2,
FARP1, CRK, ANKRD50, FLVCR2, ID1, CFD, RABAC1, ZNF597, UBL3, TESK2, COL21A1, DCUN1D4, MAP1S, C9orf152, TMEM98, STOX2, TEAD3, CCDC15, MAP2K4, ZNF750, C1orf210, WARS1, C6orf132, IGFBP2, PSPH
